# GSE178340 7 V 2 CARFILZOMIB HUMAN

Organism: Homo sapiens
Source: Enrichr library RummaGEO DrugPerturbations 2025
Set type: genes differentially expressed after treatment with a drug or compound
Resource: https://rummageo.com/

Down-regulated or lower (1587):
FASN, HELLS, USP28, TMED8, TMEM184B, ITPKB, PFN2, CDCA2, CLIC4, GOLPH3, CD151, WDHD1, TPCN1, CDK1, SMAD2, LNPEP, PROB1, STRADB, POLA1, ITGA3, IGSF8, PURA, EPOP, LY6E, NPNT,
PCMTD2, FAU, STMN1, MMS22L, PTGER4, FRMD6, ARHGAP45, SLC7A6, GALK1, GPAA1, TTC3, STK26, TEDC1, FNDC9, LAMTOR4, IRF5, KLHL15, BUB1, NHLRC3, SPG21, FUT9, SLC16A7, TMEM106C, BRAF, CYCS,
RMI2, PIP5K1B, WDR76, CD2AP, PRC1, KDM2B, OGG1, INTS5, TPRN, FUZ, SEC14L1, NPAT, AP2A1, OPN3, ARHGAP5, ABHD17A, STK38L, EDEM3, UHMK1, EXOSC8, CLASP2, ADA, KANK2, EZH2, TAOK2,
DGKE, RUNX2, FNIP2, KIF11, SYPL1, RPL18A, FARP2, GPD1L, CALM2, DIP2A, SPPL2B, CENPQ, YAP1, HNRNPL, GLUL, BIVM, MMUT, C1GALT1, CCP110, EMILIN1, CTHRC1, IRF7, GALNT15, GPC1, FAR1,
RAB36, PRKDC, DENND1B, CRIM1, STK17B, CBFB, IRAG2, POGLUT3, OXCT1, ATP11C, SOS1, ATAD1, SESTD1, PDE3B, MRPS24, INAFM2, RNPEPL1, GJD3, DHCR7, MTMR12, ABRAXAS1, ST3GAL5, ERMP1, SIX1, TP73,
RRAGD, COPG2, CYSLTR1, LY75-CD302, MAPK13, CASP10, SREBF1, ESPL1, SLC44A1, FOXRED2, RFC3, CCNDBP1, GNB2, ALDH16A1, ERI1, GJB2, LMO7, DPYSL2, NETO2, ELF3, ALG10B, FLOT2, AGO1, C6orf89, AGPAT5,
HS2ST1, FBXO28, MTCL2, SOX12, LTBP3, SETD3, SLC39A10, TNK2, CCNL2, LEF1, SURF1, UBA2, CARNMT1, KCTD3, SCAMP4, LMNB1, CTDSP2, LLGL2, RFX5, PRMT7, TMEM87B, FAAP100, NFYB, NAGA, CLSPN,
CHSY1, PTPN22, ITGB8, C9orf40, CADM1, NNT, ARK2C, GMFG, ZNF273, KIAA1549L, FOXN2, ZNF526, RNF227, TCIRG1, STRBP, SAMD1, PRDX3, PIGV, TMEM38A, DENND2B, PRKCA, SHCBP1, PKP2, C11orf96, ANKRD16,
SLC35E2B, SLC52A2, TCF12, PAQR3, MED21, DDTL, ACKR4, HLTF, ABLIM1, SLC25A1, ST3GAL2, RAB11FIP2, CBX5, CABIN1, LONP1, DCAKD, TRIB2, IDH2, XRCC3, CSK, DEPDC1, RHPN2, TET1, LANCL1, ZFTA,
SYK, DDAH1, FAABTP, RAB4A, NCAPG2, LRRC46, KAT2A, UQCRC1, IRF9, ZNF680, SEPTIN10, NUDT1, DRAM2, GPC4, OTUD1, HIPK1, FBXL4, HCFC1, SLC39A8, NEU3, CNRIP1, PBX1, TMEM198, PKMYT1, MBOAT7,
OR10H1, RBM3, TUBG1, PANK3, IL31RA, ACSS1, PDXP, AEN, PDLIM5, BBX, KLHDC3, RNF138, PLEKHA2, SIDT1, GUF1, DICER1, RAB11FIP1, FZD7, MOGAT1, UBQLN4, SNX25, LIPG, SEMA4A, BAX, FAM111A,
E2F7, CD59, REEP4, BHLHA15, COX8A, MRPS34, NCAPD2, ARID1B, USP13, SAMHD1, RAD21, MARCKS, ELK4, PLEKHA8, TPRA1, RCAN2, CYB561A3, FAM107B, SLC19A2, ARL6IP5, SOX2, INSR, CABLES1, C12orf75, PXMP4,
PKIA, FBXW4, SINHCAF, KLF13, AK1, ZFYVE27, CMTM6, TUBB, PHLPP1, CRACD, AGO2, HNRNPK, BRI3BP, GRB14, CENPH, UAP1L1, GNAS, MRPL13, STK24, LRIG1, IFNAR2, TBCCD1, SLC2A4RG, MZT2B, ZNF704,
TMC6, ZNF318, RNF141, ZDHHC4, SNX18, CDCA7, MAP3K7CL, PLEKHJ1, MUSK, HIPK3, TERT, SCML2, DVL2, TASOR, STARD5, CD48, TIMP2, TMEM50B, TMEM50A, CRACR2B, UXT, WNT10A, MEAF6, SLC25A36, FBH1,
ANO5, GART, KCNAB1, WDR90, DHODH, UNC13C, NRG3, GALNT6, AKR1A1, RBL2, MAP3K3, SBF1, ANTKMT, ZNF652, GINS3, PIK3C2A, NAV2, ITGA6, POLD2, RHOH, NBEA, PARD3B, SP3, DPH2, PCLAF,
WBP1, AVL9, RAD51AP1, MIB1, PIGZ, SREBF2, SRPK2, ICAM2, LRRC57, C21orf58, SEPTIN8, CROCC, SIVA1, KLF11, PAXIP1, IL17RD, UNG, TTF2, LRRC45, DESI2, GAS2, ZNF595, MFSD2A, DHRS11, OCLN,
LMNB2, ESYT1, PHLDA1, BCL9L, FBXL13, MBOAT2, ADGRB2, ITM2C, RAD54L, ARL6IP1, ELOVL7, USP48, RCSD1, CMC4, MKI67, TACC3, TEX15, SLC35B2, CNTN1, MTUS1, WDR82, CDC6, PGBD5, ENC1, IGF1,
C1D, PPP1CB, EIF1AX, TARBP1, PRKD3, RPLP0, NUP160, RO60, STYX, TANC1, MMD, MIMS1, KCNH8, RCC2, GAS2L3, ORAI2, GFPT1, GLT8D1, TSPAN3, ZNF618, SNTB2, CLPTM1L, ULK3, NASP, COPS8,
MELK, EEF1E1, ATP11B, FCHO2, ICMT, RAVER2, CDK6, BNIP2, DUSP7, FUCA1, CD70, RPL29, ENTREP2, PHIP, CEP97, TPD52, PNPO, BCL7C, PI4K2B, MYBL2, CENPI, CHEK2, GPR160, PDPK1, ZNF678,
CYP26A1, SMC5, STT3B, BRCA1, GET1, ZWILCH, GPRASP1, HMGB1, RUNX3, RALY, DNAJC9, INPP5F, TM7SF2, KLHL42, DUSP6, H3-3B, SUMF2, AKT3, FANCC, MCC, ANKS6, THOP1, MPZ, DARS1, KLF12,
RECQL, FEN1, MYO1D, SIMC1, FKBP5, EIF4EBP2, ICE2, SLC19A1, ZCCHC3, BMAL2, SLC38A10, PDXK, GRK2, KCNQ1, ATP1B3, CLOCK, WDTC1, ADAM10, LRRC3, GRINA, SUV39H2, SLC25A5, GFRA1, CKAP2, HBD,
DSPP, LMBR1, CNOT6L, LBR, ADCY1, PELI2, STAT5B, ARSI, PTBP3, CCND1, CSRP1, ZNF598, ZBTB33, FZD9, SUZ12, GCSAM, NR3C1, CNNM3, GABRP, HOOK1, SPTSSA, TCF19, RER1, RAPGEF5, PTPN3,
ABCB10, TRIM59, PIP5K1C, RAB11FIP4, TK1, TNFRSF17, PIK3AP1, NUDT22, CCDC138, KATNB1, SLC35F5, RAB31, ZC2HC1A, CHST12, PPP3CA, SEMA4B, ATAD2, LRWD1, TMEM131L, POLD1, CDK2AP1, UBTD2, TGFBR3, SLC26A6, KCTD18,
COMMD8, RNF125, BCL2, ARL5A, PCMTD1, MAN2A1, ZDBF2, PGP, LSR, DDOST, DCPS, MCM4, CCDC78, PRADC1, ESCO2, TMEM129, GRIK4, SELENOP, VMAC, NFXL1, ZSWIM9, SRP9, ZDHHC23, CALM1, TIAM2,
SLC27A3, NREP, FMN1, MSI2, CDC42BPG, ERLIN1, ZNF490, GIGYF1, SHMT2, PERP, PYCR2, FDX1, TCTN1, ENOSF1, MTURN, EIF2AK4, CAV1, MAZ, ARHGAP4, ACVR2B, CNN2, CFAP97, PIP4K2B, STARD4, TCF7L1,
AFG3L2, MAD2L1, DCP2, DOT1L, MRE11, CARMIL1, G2E3, XTBD1, EPHA4, PKN1, FARP1, FRMD8, GCA, MIGA2, PCNX3, ACAP3, NRAS, CCL3, ID2, WWC3, LRRCC1, SLC25A22, DOCK10, CDCA5, MID1IP1,
CYFIP2, GNB5, TBC1D10A, CIITA, SMARCD2, INAVA, ZNF200, TYMS, TBL1XR1, UHRF1, RASSF4, SSR3, HELZ2, DENND11, PMVK, GTPBP1, TFDP1, DDX18, TCEA1, TTLL12, CHST14, ECT2, DCUN1D1, BRCA2, MAN1C1,
PLXNC1, USP46, CHAF1A, DUSP4, IL17D, OXR1, FGF13, SELENOT, TCF7L2, MCM10, GUCY1A2, NPM3, MCM7, CARHSP1, NUDT8, XBP1, ADCK2, SSR1, FANCG, IPO5, ATRAID, DYNC2I2, IVNS1ABP, ZDHHC24, ALDH5A1,
SRSF2, CREB3L2, DPY19L3, OGFRL1, DENND3, FBXO34, DTL, GINS1, TIAM1, FJX1, E2F8, SCAI, STRIP2, NFKBIZ, PKNOX1, TTYH2, KIFBP, REPS2, FAM20B, PPOX, ORMDL3, FAM149B1, NFATC2IP, TLCD4, RYBP,
MCRIP2, ORAI1, RUSC1, ANKRD37, PTPRK, TONSL, ATP5PO, SMARCC1, TCF20, ADO, GRSF1, DIS3L, MFSD6, DARS2, PPP3R1, ATRNL1, MARCHF3, MDM2, ADAMTS15, SLC38A1, GGH, C2CD5, GPRIN3, DGKZ, NISCH,
ETF1, FADS2, PLAG1, MCM5, BTG1, AASDHPPT, NEMP1, FANCI, COMMD3-BMI1, TMEM178B, KLHL24, FLVCR1, CENPF, KIAA0930, HMGB2, LRRC20, B3GNT2, BRWD1, UBE2C, XK, OSBPL3, TMEM9, GAMT, TMEM64, FBXO25,
NELFB, CIRBP, USP1, GM2A, RFC2, LYRM7, POLR2D, C21orf91, TSPAN33, DIMT1, ANKRD44, MCMBP, PDIA4, NAV1, MGAT4B, CTNNBIP1, ENTPD1, SLC25A40, BRD3, AP1S3, ZNF706, DNA2, RASSF7, LSM11, IVD,
ADISSP, RMND5A, SH2B2, VMA21, QKI, DPY19L2, ARL5B, SRC, KIF23, AMOTL1, TMEM42, CYLD, PDLIM1, CDK10, CHTF18, LMO4, MAPK1, SEPHS1, ANKRD33B, NIN, CDC50A, HPSE, GMPS, SGCB, ZNF775,
TTL, SYNC, DNAJC10, RAB11FIP5, SCCPDH, DAAM1, COLGALT1, NFIL3, ZDHHC2, MYO19, KLHL23, POLR3K, GLS2, TNRC18, MED13L, SLC26A2, PAQR8, PMS1, TRAPPC6A, SPC25, PABIR2, ARPC4-TTLL3, S100A9, CTDSP1, RNF121,
MCM8, MCM6, MPND, TMEM164, LPL, SLFN13, DERL3, MFAP3, NSD2, HOMER3, GGA1, MZB1, ITPRID2, THRA, FAM3C, EDC4, CELF2, SMIM14, ATP5F1B, HACD2, FA2H, BIRC5, DCK, CCDC85B, GUCD1,
CENPK, PPM1H, PCDHB11, GLCCI1, BMP8B, RPS12, GOLT1B, EMB, TBC1D1, IRS1, CHPT1, B4GALT6, NUCKS1, ISOC2, PRDX4, NEK7, PAWR, PAQR4, NEURL1B, LPCAT3, BRIP1, ZNF316, PBX2, GDNF, RALGPS1,
TWSG1, TIFA, PRRG4, PKD1, PEG10, TBCD, SLC25A37, RNASEH2A, BTBD3, E2F1, APPL1, CCM2, RASGRP1, SMIM13, IKZF3, HDAC9, IGF1R, H2AZ2, TMSB10, LAMP5, DDX11, SEPTIN6, TXNDC17, SRSF12, ETNK1,
DSCC1, DPY19L1, RRAD, NR2C2AP, CEP135, ZBTB8A, YWHAH, TNFAIP8, SLC4A7, SLC39A3, RFWD3, ABHD17C, KIF15, MCM3, COMMD3, FAM120A, ARHGEF9, ANO6, SNCAIP, CPEB4, DENND4B, ZBTB18, LCORL, EEF2K, PM20D2,
CNTNAP1, REEP3, SMIM19, SCAMP1, SORT1, TELO2, TMED7, MNS1, GPR180, QSER1, SHISA3, E2F2, ZNF507, MANEA, MCUB, AHNAK, STOX1, CBL, SEPTIN11, GINS4, CBLN2, CHAC2, C2orf69, TAF9B, NPR2,
SRSF10, UBL3, MYBL1, DHRS13, PABPC4, PROX1, ITGA4, NAB1, AGPAT3, CCR2, MAN1A1, SLFN11, ANKRD10, FEM1B, NDNF, CD320, NCAPH, FAM149A, ATP2A3, CFAP410, GPRC5D, LRRC14, SLC30A1, SKI, MARCHF9,
SIPA1, TXNDC5, ANP32A, OSTC, CYB5R5, PRR15, TRAM2, CDK5RAP3, PCYOX1, CFH, RNF157, VHL, HIGD2A, HNRNPA0, FKBP11, TMBIM4, CKLF, ZNF768, ITGA8, RIC1, DR1, MIS18BP1, XPR1, SEMA5A, IGFBP7,
AP1S2, MDFIC, PGM3, PYGO2, MAP3K5, PDE7A, CD38, TOP2A, GNA12, ESAM, FGD4, PGGHG, PALD1, PARD3, POLE2, CASP2, ARL4C, LAMA5, MEF2C, CD164, TIMM17A, PHF2, SRSF7, HMGN1, RPS21,
LCOR, MARCKSL1, CENPU, SPRED1, FAM171A1, PHC2, GNAI1, PCM1, BUB1B-PAK6, CAMTA1, SLC39A14, SUMO2, TMTC2, TWF2, SLC33A2, SLC25A4, PRKD2, C5orf24, ANKRD7, CDT1, PIK3C2B, PPP1CA, SOWAHC, BCL2L11, ECI1,
CEP44, MAPKAPK2, KDSR, ZNF451, DNAJC19, NAIP, RAB33B, PDS5A, DCXR, NDC1, SYNDIG1, CDAN1, PALM2AKAP2, SET, SVIP, SCLY, FOXO3, HMGN2, DUT, TMEM243, KLHL8, MAP3K21, DGKD, SAMD5, ZDHHC12,
ARHGEF18, CAV2, WNT5B, UACA, KIFC1, ACOD1, TGFBR2, PHLPP2, GNAZ, BCL11B, FAM174B, MPST, ATP5MK, ST8SIA4, GLYAT, RACGAP1, C16orf54, NR2C2, TSPAN7, MLLT1, PIGY, STK11, MLEC, FBXL6, TMEM170B,
PIK3R3, RETSAT, EID1, CHCHD10, ATP1B1, SDC1, CDYL, TMX4, CERK, GRIK5, FBXO41, HLA-F, SSBP2, ATP5MC3, C1orf198, TAFA5, WNK2, TADA2B, SAMD9, WSCD1, P2RX5, POLE, TCEANC2, SLC25A15, ARMC10,
SLC12A9, CPOX, CD46, CDIPT, ESRRA, THAP2, GLMP, SUB1, SLC4A2, TMEM256, TICRR, LSM4, USP19, AFMID, POMK, UBE2J1, SLC1A4, DEPDC1B, TXNDC16, SFT2D2, UBXN7, ZNF672, TMED10, APAF1, B3GLCT,
RHOBTB3, PNRC1, NCAPD3, SLC35D1, DAPK1, LRP5, PIGQ, PHF10, DGCR8, ATP8B2, PTBP1, ITPR3, SEL1L, IL17RA, CCNA2, MTARC1, NDST1, TMEM106B, TLE5, ADGRA3, SLC25A10, TMEM134, ATP7A, NUDT4, N4BP2,
OSBPL8, FOXP2, TMCO4, PLD6, CRTAC1, PPDPF, TTPAL, INKA2, NCBP2AS2, NDFIP2, SERP1, ACADSB, FAM111B, DDX6, MAT2B, CCDC134, BTF3L4, TREML2, PFKL, CORO1A, FAM76B, SPCS3, NEO1, YDJC, UAP1,
ZNF395, CUX1, BCL2L12, BRAT1, ARL2, SPIN4, GPN3, DHCR24, GPR37, EDEM1, CXADR, RXYLT1, PAGR1, IKZF1, CDK2, PPP1R3F, DPEP3, TMEM201, H1-10, ZNRF2, ACOT7, KIAA1586, HDAC5, MTFP1, DDX17,
PAIP2B, ERO1A, NATD1, ENDOD1, F11R, SDHAF4, ZNF100, WDSUB1, TBC1D9, GLDC, PUM2, MRPL42, TCOF1, TRIO, CAPN15, PYURF, HPS6, TRABD, ORAI3, YY1, CKS2, CASP3, TEDC2, GALNT10, GANAB,
CEP120, DEPTOR, IGIP, CBX3, ATXN1, ALDH18A1, QPCT, NFE2L3, ITGB7, TIPE1, PLSCR1, POC1A, CD28, PTK2B, D2HGDH, MLLT6, GIT1, JPH3, JTB, PRMT3, INSIG1, RAB3IP, USP22, CXCR4, MOB1A,
CERS2, ERO1B, PCNP, UBXN2A, MAP4K1, MTCL1, DCBLD1, GFOD2, MIMS2, PHF19, C4orf46, PSIP1, HPCAL4, INTS15, EMC9, CXXC4, TRAM1, KLHL11, PRXL2A, TNFRSF1B, WDR17, ABHD10, MBNL3, POLR3H, ZNF738,
TENT5C, PFAS, TMEM14A, SCRIB, CHPF, RPUSD1, BAMBI, RNF38, AIMP2, COQ9, RBL1, NEMP2, SRSF1, CENPB, ABHD14B, PACS1, GFI1, PCNA, POLR2L, PKP4, NUDT21, SLC29A1, SAP30L, DONSON, SULF2,
UGCG, SIK2, PXMP2, CSNK1E, ATP5F1A, PTPN7, TNFAIP3, GTSE1, FOXK1, FBXO5, ASB13, CARS2, TP53RK, TSPAN5, KCNQ5, HLA-E, MOXD1, RPP25, SLC37A4, PIDD1, RASA4, LGR4, TMEM185B, BTBD2, NLRC5,
MAGED2, ABHD12, SCD5, SRMS, NARS2, ZNF827, TBC1D5, NDUFB6, SNX8, NUP210, XYLT1, SCD, REEP5, TXNRD3, PRRC2A, STK4, FAM91A1, PPP1R16B, SLC25A42, UCK2, PIGX, H2AZ1, LYPLA1, APEH, CRACR2A,
GPR137, TMX1, DDI2, SLC25A53, ARMC1, IMPA2, CYBC1, RBM38, CDC45, GORASP1, PRRC2B, CAPZA2, POLR1A, RAI14, BARD1, DENND6A, PRPS2, SUN2, CHST11, SMPD4, ERLIN2, ITGB5, PTAR1, DPY19L4, CCNF,
ATP5F1E, TRAF4, KCNA3, BMP8A, PIGO, POLR2E, ATL2, PTGR3, ZDHHC13, IER2, SIPA1L2, JCHAIN, SOX4, SMAD7, GUCY1A1, GMCL1, LMBRD1, S100PBP, PLEKHH3, SRGAP2B, ANKRD52, PTEN, APEX1, NUP188, RASGRP3,
CLN6, IMPDH2, ACTR2, RAPGEF2, CTBP1, ARHGAP11A, ADCY8, SLC5A6, FCHSD2, RNASEH2B, ALCAM, CDCA7L, DPP7, IL6ST, ZNF518A, JPH1, STK39, NADK2, RECQL4, NBPF3, SCAP, GABPA, DHTKD1, PKN2, SLC16A8,
TFRC, GEMIN4, TMPO, NAPRT, VOPP1, CFAP20, LEPROT, ZNF367, OXLD1, TOPBP1, ASF1B, HIGD1A, UNC93B1, JPT2, PER2, CSF2RB, PDLIM3, PBXIP1, PHTF2, INPP4A, HNRNPF, SFXN2, CGAS, ENOPH1, SP4,
TAPBP, SKIL, UBE2S, MMP1, C22orf39, TSPAN14, S1PR2, DEK, SOD2, PDE4DIP, NMT2, UBAC2, UCP2, WEE1, BCOR, CGGBP1, SPCS2, COQ8B, P2RY10, PRELID3B, ATP13A3, MSH2, KLF2, VARS2, SEC14L2,
SIGMAR1, RB1, AP3M2, CBX7, FOXM1, SLC66A3, ZBED1, MSANTD3-TMEFF1, FAR2, SREK1IP1, TSEN54, MYH10, TLE4, TMC8, AKR7A2, KDELR2, ETS1, CADPS2, SPNS1, USP49, OSBPL1A, RPL23A, RFX3, CCSAP, HES6,
TMOD3, RFC5, SYNGR2, METRNL, VAV3, SCARB2, HOMER2, GATM, LRRC8C, CUTA, GNG7, MBNL1, RHPN1, SLC75A1, CCDC34, CAMK1D, LSM14B, CHEK1, ENDOG, PHPT1, KMT5C, TP53INP1, ESYT2, ZC3H6, AZIN1,
HPRT1, MYB, TEF, C3orf70, GAS6, NAGLU, USP37, TMPRSS15, REXO5, SHMT1, BMPR2, MAL2

Study: GSE178340
